Organism: Homo sapiens
Source: Enrichr library SysMyo Muscle Gene Sets
Set type: genes differentially expressed in disease samples or models against controls
Resource: http://sys-myo.rhcloud.com/

Up-regulated or higher (5):
RP11-480A16.1, MYH4, MSS51, AKTIP, GSE1

Gene set: MGS421 Human female vast lat obese with polycystic ovary syndrome v healthy GSE6798
Study: GSE6798
